Organism: Homo sapiens
Source: Harmonizome dataset CM4AI KOLF21J CRISPRi Gene Perturbation Atlas
Set type: gene perturbation
Association: gene-gene perturbation associations by differential expression of gene A following perturbation of gene B
Measurement: gene expression by RNA-seq

Increased expression (264):
PDE6A, CCNB3, MYBPC1, IL5RA, DRICH1, OR10A2, SH2D6, ARHGAP36, OLIG1, LILRB3, TUBB8, TAS2R8, GIMAP2, HORMAD2, TNNI2, SLC6A1, ZNF503, SACK1A, GNLY, BSND, RSPH6A, SPINK6, BTC, AKR1C2, PGAM4,
UGT1A8, PON1, SPINT3, PECAM1, GNRHR, LRRC66, HBD, MRO, LBX2, DIO3, TAS2R13, AVP, BMP3, MYO16, THSD1, SP5, SPINK14, WNT8B, TRIM72, ANKRD34A, ZNF792, RGL4, DRP2, C1orf141, NLRP10,
GLRA3, SLC28A2, RLN1, MEIKIN, STRIP2, TPPP, OR5BS1, NIBAN3, ANGPTL8, VSIR, STING1, ZAR1, ROPN1L, PROP1, AANAT, TBC1D3B, SLC2A2, TMPRSS5, BDKRB1, MYORG, SMIM41, TEKTL1, C1orf202, TMEM238L, CCDC196,
H2BC3, MPIG6B, VXN, RNF227, CABCOCO1, GK3, LOC122539214, LOC112694756, MYL10, SMTNL1, PIK3CD, THPO, OR1F1, ACOT1, ACTL8, DNAI2, ERAS, TBX22, SLC22A16, PIGZ, GJA4, CD96, GOLGA6L4, VASH1, VSIG8,
C15orf62, GATA4, SDR16C5, SOAT2, CFAP52, WNT9B, PABPC1L2A, BLNK, PGA3, CLDN22, EXOC3L1, IL11RA, PRSS55, SHISA8, KCNS1, VNN2, CRYBB3, C2orf66, JSRP1, PRM1, HPX, SLC6A12, PCDHGA3, VWA3A, DQX1,
TNR, HSPB9, ZNF471, SERPIND1, OR9Q1, LRRC36, MBOAT4, DUSP26, FNDC8, RGS11, CLDN34, HSD17B13, IL40, PPP1R14C, P2RX3, DND1, LHX2, LRRC25, GFY, MGP, LAMB4, FAM151A, ADAM18, TMEM255A, SRD5A2,
NLRP14, NT5C1A, PRH2, P2RX1, MLIP, FBXL22, KLK6, CALR3, ITGAL, LY96, TRAK1, TF, TPPP2, PRSS38, ITGAM, ITIH2, APOL6, GCSAML, EN1, KCNK15, RTN4RL1, IL23R, PPP1R3G, MMP13, NRGN,
ACAN, TGM4, PADI4, KCTD4, ANXA8, ASCL2, OR52I2, PRSS27, DNAJC28, LOXL4, C5orf46, BATF2, TMIGD2, ZNF396, PRR29, SLC10A6, IL17B, MS4A12, MMP12, KCNJ13, FOXG1, DDX4, MPPE1, MUC1, UBXN8,
EMX1, COMMD3, ELOVL2, FBXO8, SLIRP, GART, C12orf75, STK38, BRF1, NTNG1, RNASEL, STKLD1, ASMT, TMEM204, HNRNPL, C1QTNF1, ALK, KLHL27, TDG, DGKE, LRIF1, OTOG, MED14, DERA, ANKIB1,
PPP3CB, NARS2, BTLA, AP5B1, STK10, ATP5ME, DCX, CDH5, STARD3, PDP2, COP1, RELL1, FHIP2B, NIPSNAP2, ARFGEF2, EXOSC2, VCPIP1, DLAT, PCCB, AGTPBP1, TAB2, NUDT9, WWP1, XPA, TMEM164,
ASGR1, ART3, KDM8, SGTB, PTPN1, ZNF717, TTC27, OTUD4, CMTM7, RNASE1, AGFG2, AK8, CFAP44, IGFBP2

Decreased expression (96):
- SMIM47 (small integral membrane protein 47)
- COL8A2 (collagen type VIII alpha 2 chain)
- ADAMTSL2 (ADAMTS like 2)
- FSCN3 (fascin actin-bundling protein 3)
- SLC44A4 (solute carrier family 44 member 4)
- LIPH (lipase H)
- IGDCC3 (immunoglobulin superfamily DCC subclass member 3)
- GALNT18 (polypeptide N-acetylgalactosaminyltransferase 18)
- NTSR1 (neurotensin receptor 1)
- PLA2G4B (phospholipase A2 group IVB)
- CLPP (caseinolytic mitochondrial matrix peptidase proteolytic subunit)
- MCM5 (minichromosome maintenance complex component 5)
- CNTNAP5 (contactin associated protein family member 5)
- PTGES (prostaglandin E synthase)
- RPSA2 (ribosomal protein SA 2)
- TENT5D (terminal nucleotidyltransferase 5D)
- TENT5C (terminal nucleotidyltransferase 5C)
- CCDC9B (coiled-coil domain containing 9B)
- HSH2D (hematopoietic SH2 domain containing)
- STARD6 (StAR related lipid transfer domain containing 6)
- RNF25 (ring finger protein 25)
- PLCB1 (phospholipase C beta 1)
- ERVFRD-1 (endogenous retrovirus group FRD member 1, envelope)
- PCDHA5 (protocadherin alpha 5)
- DCAF12L2 (DDB1 and CUL4 associated factor 12 like 2)
- PABPC4L (poly(A) binding protein cytoplasmic 4 like)
- SMPD3 (sphingomyelin phosphodiesterase 3)
- RSPH9 (radial spoke head component 9)
- CRHR1 (corticotropin releasing hormone receptor 1)
- KLK11 (kallikrein related peptidase 11)
- NOTCH4 (notch receptor 4)
- MESP1 (mesoderm posterior bHLH transcription factor 1)
- DNAAF1 (dynein axonemal assembly factor 1)
- SEC14L6 (SEC14 like lipid binding 6)
- STK4 (serine/threonine kinase 4)
- TMEM143 (transmembrane protein 143)
- FOXB1 (forkhead box B1)
- SMOC1 (SPARC related modular calcium binding 1)
- FSIP1 (fibrous sheath interacting protein 1)
- ZNF222 (zinc finger protein 222)
- OAZ2 (ornithine decarboxylase antizyme 2)
- THAP9 (THAP domain containing 9)
- CAB39 (calcium binding protein 39)
- TCEAL5 (transcription elongation factor A like 5)
- MAGI2 (membrane associated guanylate kinase, WW and PDZ domain containing 2)
- DNAJC12 (DnaJ heat shock protein family (Hsp40) member C12)
- GSDMD (gasdermin D)
- FAHD2A (fumarylacetoacetate hydrolase domain containing 2A)
- DHPS (deoxyhypusine synthase)
- GNB4 (G protein subunit beta 4)
- ZNF605 (zinc finger protein 605)
- RPS17 (ribosomal protein S17)
- GNPTG (N-acetylglucosamine-1-phosphate transferase subunit gamma)
- NFATC3 (nuclear factor of activated T cells 3)
- UBTD2 (ubiquitin domain containing 2)
- GAP43 (growth associated protein 43)
- SLC3A1 (solute carrier family 3 member 1)
- NPR2 (natriuretic peptide receptor 2)
- ZNF470 (zinc finger protein 470)
- IGSF9 (immunoglobulin superfamily member 9)
- PCED1A (PC-esterase domain containing 1A)
- KDELR1 (KDEL endoplasmic reticulum protein retention receptor 1)
- TAF15 (TATA-box binding protein associated factor 15)
- SLC35A5 (solute carrier family 35 member A5)
- SCRN1 (secernin 1)
- BEND4 (BEN domain containing 4)
- ANTKMT (adenine nucleotide translocase lysine methyltransferase)
- ANKFN1 (ankyrin repeat and fibronectin type III domain containing 1)
- CDA (cytidine deaminase)
- TEX22 (testis expressed 22)
- SMIM10 (small integral membrane protein 10)
- GRHL1 (grainyhead like transcription factor 1)
- UMPS (uridine monophosphate synthetase)
- MRPL35 (mitochondrial ribosomal protein L35)
- MEGF10 (multiple EGF like domains 10)
- SOCS4 (suppressor of cytokine signaling 4)
- SETMAR (SET and mariner transposase domain methyltransferase)
- LAP3 (leucine aminopeptidase 3)
- MACIR (macrophage immunometabolism regulator)
- MNT (MAX network transcriptional repressor)
- B9D1 (B9 domain containing 1)
- ASS1 (argininosuccinate synthase 1)
- COL5A1 (collagen type V alpha 1 chain)
- RPS18 (ribosomal protein S18)
- MRPS31 (mitochondrial ribosomal protein S31)
- KIF17 (kinesin family member 17)
- LIPT2 (lipoyl(octanoyl) transferase 2)
- ERICH5 (glutamate rich 5)
- GBGT1 (globoside alpha-1,3-N-acetylgalactosaminyltransferase 1 (FORS blood group))
- ZNF12 (zinc finger protein 12)
- SIRT5 (sirtuin 5)
- MICB (MHC class I polypeptide-related sequence B)
- GPR19 (G protein-coupled receptor 19)
- DSE (dermatan sulfate epimerase)
- LINGO2 (leucine rich repeat and Ig domain containing 2)
- ZNF428 (zinc finger protein 428)

Gene list: SCD
stearoyl-CoA desaturase (delta-9-desaturase). This gene encodes an enzyme involved in fatty acid biosynthesis, primarily the synthesis of oleic acid. Transcripts of approximately 3.9 and 5.2 kb, differing only by alternative polyadenlyation signals, have been detected. A gene encoding a similar enzyme is located on chromosome 4 and a pseudogene of this gene is located on chromosome 17. [provided by RefSeq, Feb 2012] (NCBI Entrez Gene Database, 6319)
